# Trnp1 KD mouse GSE40582 sample 1375

Organism: Mus musculus
Source: Enrichr library Gene Perturbations from GEO
Set type: genes differentially expressed after knockdown, knockout, mutation or overexpression of the named gene
Resource: http://www.ncbi.nlm.nih.gov/geo/

Up-regulated or higher (466):
Tgfb1, Sphkap, Snord16a, Or2ak5, Sipa1, Lamb1, Sparc, Itsn2, Snora19, Tubb6, Ctsw, Morrbid, Myo10, Adgre5, Cd53, Vat1l, Nid1, Ccr5, Foxf2, Gpr84, Caprin2, Thbs1, Tppp3, Cnnm2, Ms4a6b,
Gm3893, Rab32, Abcg2, Piezo1, Angpt2, Ctsh, Dock3, Mir181b-1, Ctsc, Rasgrp3, Trim30a, Ednra, Trpm3, Acod1, Pcp4l1, Milr1, Igf2, F730043M19Rik, Tgfbi, Slc1a2, Cd180, 7120432I05Rik, Mir25, Ell2, Tmem245,
Cxcl2, Lilrb4b, Mt1, Reln, Ccl7, Myl9, Slc15a3, Pros1, Ms4a6d, Gadd45b, Slc43a3, Atxn1, Cxcl10, Snapc4, Ifi205, Itgam, Tek, Nherf2, Epas1, Nckap1l, Itm2a, Otx2, Tatdn3, Hbb-bt, 1700056E22Rik,
Alas2, Plek, Kcnj13, Timp3, Emcn, Ntpcr, Rgs1, Snora20, Vaultrc5, Grn, Chst1, Vwa1, Kdr, Nid2, Pdgfrb, Slfn2, Pecam1, C5ar1, Camk2b, Mt2, Slc7a8, Cd34, Lyn, Sox18, Slc20a1,
Cd52, Apln, Slc2a1, Rhoc, Gas6, Lyve1, Spp1, Snx15, Parp8, Dusp3, Mir677, Ifit3, Fcgr3, Shank1, Hba-a1, Prkce, Lama4, Pfkp, Egln3, Pde2a, Gad2, Myadm, Dock9, Slit1, Aif1,
Robo4, Man2a1, BC100530, Cldn5, Stom, Sertad4b, Cnn2, Fcer1g, Mtnap1, Esam, Ero1a, Irf5, Lcp1, Ptpro, Bnip3, Laptm5, Klf7, Cyth4, Serpine2, Sema6a, Bin1, Slc7a5, Sat1, Gpc3, Zic3,
Flrt2, Anks1b, Eif2s3y, Mast1, Dusp6, Spock2, Lum, Ucp2, Meg3, Flt1, Cybb, Snord53, Mir410, Entpd4, Ets2, Stab1, Cd200, AY512949, Snord3a, Dab2, Hspa1b, Plod1, Snord82, Klhl6, Islr2,
Fli1, Col4a2, Cyyr1, Il1a, Inpp5d, Myh9, Clec4a1, Cmtm3, Cdh6, Sh2b3, Peg10, Lacc1, Gria1, Dlx6, B3gnt2, Cry2, Chac1, Olfml3, Mef2c, Fyb1, Rac2, Fn1, Rgs5, Robo1, Adgrl3,
Mir99ahg, Eno2, Ccl3, Abcc9, Nrxn1, Ushbp1, Lamc1, Cntn1, Arhgef3, Phyhd1, Tmem175, Ccl12, Stmn4, Dusp22, Stfa1, Csmd3, Shtn1, Snord116, Anxa3, Slc40a1, G530011O06Rik, C3ar1, Lilrb4a, Ptprb, Rian,
Cdh5, Cd93, Pcdh9, Zfp36, Mfsd2a, Mrc1, Cd248, Itga1, Arpc1b, Eeig2, Atp2b1, Ccl5, Ttr, Slco3a1, P2ry6, Lgals3bp, Slc38a5, Ramp2, Syt1, Grik3, Nr2f2, Vtn, Acsl5, Adam23, Camkv,
Larp1, Fabp3, Snord118, Ldb2, Mir15a, Vwf, Mir675, Csf1r, Mcam, Bcl2a1d, Tspan4, Crip1, Coxfa4l2, Rnu1b6, Nfkbia, Cacna1e, Sparcl1, HPVC-PS, Sptbn1, Dlx1, Isg20, Unc93b1, Cd83, Hexa, Dll4,
Hbb-b1, Ang, Egfl7, Aldoa, Pdlim5, Arrb1, Ctla2a, Eogt, Prnd, Gvin2, Sgk1, Trf, Emp3, Coa7, Selenop, Arhgap25, F11r, Rhoj, Plxnd1, Il4ra, Fcrl2, Vldlr, Tmem130, Adgrf5, Naaa,
Aplnr, Arhgap29, Atf3, Gng11, Rgs4, Igfbp3, Lrrc8c, Srgn, Bmp2k, Runx1t1, Ccl2, Slc16a4, Slc7a1, Tcf7l2, Hexb, Bcl2a1a, Acadl, Lgmn, Bag3, Ifitm1, Dlx2, Mgat4a, Trem2, Yars2, Ctss,
Tie1, Fxyd5, Cd14, Igfbp7, Osm, Hba-x, Gimap6, Snord14e, Mmrn2, Pycard, Slc16a6, S100a11, Sla, 2610318N02Rik, C1qc, Cx3cr1, Dram2, Ecscr, Sv2b, Kank3, Ms4a6c, Asb4, Pilra, Cdr1os, Hycc2,
Kcnj2, AF357355, Adgrl4, Epb41l1, Atp1b1, AI607873, Parvb, Snora23, A130014H13Rik, Defb11, Snord14d, Jup, Ppfibp1, Disp2, BC028528, Saa3, Fcgr1, Plk2, C1qa, Tyrobp, Tnfaip3, Spi1, Bcl6b, Colec12, Slc39a8,
Slc38a3, Anpep, Gja4, Arhgdib, Tns2, F13a1, Bambi, Rbms1, Tmbim1, Thsd1, Plau, Fry, Ly86, Adgre1, Ndrg1, H19, A830039N20Rik, Hbb-y, Smyd5, Pltp, Ppbp, Arpp21, Ostf1, Vsig2, AU021092,
Lyz2, Apoe, Erdr1x, Ccn2, Tanc2, Bgn, Ets1, Itga5, Snhg17, Pld4, Lgals1, Adm, Snord7, Mpeg1, Tcirg1, Slc9a9, Pf4, Cpd, Ccl4, Serpine1, Gucy1a1, Elmo1, Hivep2, Adap2, Sema4g,
Cd68, Anxa2, Slc7a7, G530012D18Rik, Nr4a1, Washc4, Ptprj, Cdh13, Gsx2, Apod, Unc5b, Pnet-ps, Ecm1, Dlx1as, Grin2b, Tmem204, Emp2, Nefm, Srgap1, Phtf1os, Scg2, Pls3, Ina, Clic6, Sulf1,
Dlk1, Tgfb1i1, Snora44, Hbb-bh1, Tnf, Adgrb3, Magel2, Ctsl, Myo1f, Dlx5, Eng, Hsf1, Lpcat2, Mest, Snord115, Hmox1

Down-regulated or lower (134):
- 1810030O07Rik (RIKEN cDNA 1810030O07 gene)
- 3010003L21Rik (RIKEN cDNA 3010003L21 gene)
- 3110009E18Rik (RIKEN cDNA 3110009E18 gene)
- 3110082J24Rik (RIKEN cDNA 3110082J24 gene)
- 4930453N24Rik (RIKEN cDNA 4930453N24 gene)
- 4931414P19Rik (RIKEN cDNA 4931414P19 gene)
- Ankrd54 (ankyrin repeat domain 54)
- Ap3s1 (adaptor-related protein complex 3, sigma 1 subunit)
- Apoo (apolipoprotein O)
- Arg2 (arginase type II)
- Asb3 (ankyrin repeat and SOCS box-containing 3)
- B9d1 (B9 protein domain 1)
- BC052688 (cDNA sequence BC052688)
- Bcan (brevican)
- Caap1 (caspase activity and apoptosis inhibitor 1)
- Chga (chromogranin A)
- Chic2 (cysteine-rich hydrophobic domain 2)
- Chrnb2 (cholinergic receptor nicotinic beta 2 subunit)
- Chst15 (carbohydrate sulfotransferase 15)
- Cntn2 (contactin 2)
- Commd6 (COMM domain containing 6)
- Coq7 (demethyl-Q 7)
- Cstf3 (cleavage stimulation factor, 3' pre-RNA, subunit 3)
- D16Ertd472e (DNA segment, Chr 16, ERATO Doi 472, expressed)
- Dennd11 (DENN domain containing 11)
- Dhfr (dihydrofolate reductase)
- Dok5 (docking protein 5)
- Dubr (Dppa2 upstream binding RNA)
- Dusp14 (dual specificity phosphatase 14)
- Dusp4 (dual specificity phosphatase 4)
- Ecsit (ECSIT signalling integrator)
- Eda2r (ectodysplasin A2 receptor)
- Elp6 (elongator acetyltransferase complex subunit 6)
- Exosc9 (exosome component 9)
- Eya1 (EYA transcriptional coactivator and phosphatase 1)
- Fam110a (family with sequence similarity 110, member A)
- Fbxo46 (F-box protein 46)
- Fcf1 (FCF1 rRNA processing protein)
- Fkbpl (FK506 binding protein-like)
- Gm11517 (predicted gene 11517)
- Gm13375 (predicted gene 13375)
- Gpalpp1 (GPALPP motifs containing 1)
- Gtf2b (general transcription factor IIB)
- H2ac4 (H2A clustered histone 4)
- H4c16 (H4 histone 16)
- H4c6 (H4 clustered histone 6)
- Hmmr (hyaluronan mediated motility receptor (RHAMM))
- Ift27 (intraflagellar transport 27)
- Kcnh5 (potassium voltage-gated channel, subfamily H (eag-related), member 5)
- Lzic (leucine zipper and CTNNBIP1 domain containing)
- Mims1 (mitochondrial inner membrane scaffold 1)
- Minar2 (membrane integral NOTCH2 associated receptor 2)
- Mir103-2 (microRNA 103-2)
- Mir130a (microRNA 130a)
- Mir19b-1 (microRNA 19b-1)
- Mir301b (microRNA 301b)
- Mir302c (microRNA 302c)
- Mir670 (microRNA 670)
- Mir9-1 (microRNA 9-1)
- Mir92-1 (microRNA 92-1)
- Mir99a (microRNA 99a)
- Mis12 (MIS12 kinetochore complex component)
- Mospd1 (motile sperm domain containing 1)
- Mrpl27 (mitochondrial ribosomal protein L27)
- Mrpl41 (mitochondrial ribosomal protein L41)
- Mrps12 (mitochondrial ribosomal protein S12)
- Mrps33 (mitochondrial ribosomal protein S33)
- Mthfd2l (methylenetetrahydrofolate dehydrogenase (NADP+ dependent) 2-like)
- Neurod1 (neurogenic differentiation 1)
- Nhlh1 (nescient helix loop helix 1)
- Npm3-ps1 (nucleoplasmin 3, pseudogene 1)
- Nrp1 (neuropilin 1)
- Nuak1 (NUAK family, SNF1-like kinase, 1)
- Ogfr (opioid growth factor receptor)
- Penk (preproenkephalin)
- Pinx1 (PIN2/TERF1 interacting, telomerase inhibitor 1)
- Plekhf2 (pleckstrin homology and FYVE domain containing 2)
- Poc1b (POC1 centriolar protein B)
- Ppp2r3c (protein phosphatase 2, regulatory subunit B'', gamma)
- Ppwd1 (peptidylprolyl isomerase domain and WD repeat containing 1)
- Praf2 (PRA1 domain family 2)
- Psmg3 (proteasome (prosome, macropain) assembly chaperone 3)
- Pxylp1 (2-phosphoxylose phosphatase 1)
- Rab33a (RAB33A, member RAS oncogene family)
- Ramacl (RNA guanine-7 methyltransferase activating subunit like)
- Rchy1 (ring finger and CHY zinc finger domain containing 1)
- Rnf213 (ring finger protein 213)
- Rny1 (RNA, Y1 small cytoplasmic, Ro-associated)
- Rny3 (RNA, Y3 small cytoplasmic (associated with Ro protein))
- Robo2 (roundabout guidance receptor 2)
- Rrp9 (ribosomal RNA processing 9, U3 small nucleolar RNA binding protein)
- S100a8 (S100 calcium binding protein A8 (calgranulin A))
- Sec23ip (Sec23 interacting protein)
- Sfrp4 (secreted frizzled-related protein 4)
- Sirt6 (sirtuin 6)
- Ska3 (spindle and kinetochore associated complex subunit 3)
- Slco5a1 (solute carrier organic anion transporter family, member 5A1)
- Snap47 (synaptosomal-associated protein, 47)
- Snora21 (small nucleolar RNA, H/ACA box 21)
- Snord35b (small nucleolar RNA, C/D box 35B)
- Snord73b (small nucleolar RNA, C/D box U73B)
- Snord87 (small nucleolar RNA, C/D box 87)
- Spag7 (sperm associated antigen 7)
- Spin2c (spindlin family, member 2C)
- Tceal1 (transcription elongation factor A (SII)-like 1)
- Thg1l (tRNA-histidine guanylyltransferase 1-like (S. cerevisiae))
- Tmem14a (transmembrane protein 14A)
- Tmem184c (transmembrane protein 184C)
- Tmsb15l (thymosin beta 15b like)
- Trappc5 (trafficking protein particle complex 5)
- Trim59 (tripartite motif-containing 59)
- Tsen15 (tRNA splicing endonuclease subunit 15)
- Ublcp1 (ubiquitin-like domain containing CTD phosphatase 1)
- Uqcc3 (ubiquinol-cytochrome c reductase complex assembly factor 3)
- Ust (uronyl-2-sulfotransferase)
- Vash2 (vasohibin 2)
- Ykt6 (YKT6 v-SNARE homolog (S. cerevisiae))
- Ypel2 (yippee like 2)
- Ypel4 (yippee like 4)
- Zbtb1 (zinc finger and BTB domain containing 1)
- Zbtb33 (zinc finger and BTB domain containing 33)
- Zfp1006 (zinc finger protein 1006)
- Zfp1008 (zinc finger protein 1008)
- Pex1 (peroxisomal biogenesis factor 1)
- Zfp599 (zinc finger protein 599)
- Zfp60 (zinc finger protein 60)
- Zfp65 (zinc finger protein 65)
- Zfp790 (zinc finger protein 790)
- Zfp85 (zinc finger protein 85)
- Zfp934 (zinc finger protein 934)
- Zfp943 (zinc finger prtoein 943)
- Zfp958 (zinc finger protein 958)
- Zmat3 (zinc finger matrin type 3)
- Znrd2 (zinc ribbon domain containing 2)

Study: GSE40582
